Gene list: BRD-K79561909
Species: Homo sapiens
Database: Harmonizome dataset LINCS L1000 CMAP Chemical Perturbation Consensus Signatures
Set type: small molecule perturbation
Association: gene-small molecule associations by differential expression of gene following small molecule perturbation
Measurement: gene expression by L1000 assay

Increased expression (282):
GPR157, TMEM53, VAV3, OR3A3, STIMATE, CADPS2, ORC1, SLC13A3, MSRA, LARS1, KHK, RAD54B, DENND2D, LIMK2, CYP4F2, OR10J1, UNG, DDO, DENND3, MFSD11, DPEP1, CPT2, CRYBB2P1, ANGEL1, CEACAM3,
WDR76, ODAD2, ZMYM1, TIMM17B, TTTY15, SLC22A13, HOOK1, BRME1, CLDN1, LRRC37A3, GSPT2, SLCO3A1, TAOK1, CYP17A1, XPNPEP2, IGSF9B, ATP10B, MTMR9, MYO9A, DSTYK, MC4R, TACO1, SUZ12, ALDH9A1, PSME2,
FKBP6, ZKSCAN3, KIAA1614, USP53, SHCBP1, CYP21A2, PRDM14, PBLD, CCDC71, ASF1B, ZMPSTE24, RPL30, FBXO9, NAT8B, AOAH, RNF122, APOL5, GIPC2, ARVCF, HELLS, TPMT, ABHD18, INPP5B, MUC3A, TAS2R1,
SLC5A12, PRRG4, PA2G4, SLC2A4, GLYAT, SLC30A3, KCNMB2, TRIM52, CCDC9, E2F4, PAFAH2, CRYGB, ADAP2, C1orf115, KIAA0319L, TCP11, TRMT2B, RNF186, TSHZ2, HCK, RPUSD2, SSTR3, CDC23, PVT1, USP29,
ZNF839, RAB11FIP2, L1TD1, DBF4B, RPS15, MTCL2, NANOG, LINC02249, NYX, UMOD, PLA2R1, SRSF11, LEPROT, TNFRSF13B, TK1, VENTX, GPSM2, MRM2, KPNA1, PIWIL2, CKAP2, CCL5, ASIC2, ZNF611, ELP6,
MAPKBP1, RPLP1, PLEK, GIPR, ZNF701, CHAF1A, G6PC1, PTPRO, ANXA9, CRYBB1, UPK3B, STK38, MAP2K7, CYP4B1, ZNF671, ACE2, SLC6A12, FAM111A, CLIC5, EIF1AY, GFM1, QPCT, CXADR, ERGIC2, FEN1,
CLPX, SLC17A1, OR1G1, RFWD3, MAML3, NPEPL1, PLEKHG3, WNT7A, L2HGDH, FASLG, PLXNB3, GINS3, FLCN, SREK1IP1, INE1, KRT83, ACSF2, PHIP, TH, CNOT4, REG3A, PAIP2B, PCDHA9, IDH2, NOL11,
DDX3Y, KCNK10, DBT, TMEM11, HOXD13, KIR2DL1, LOC283683, SLC22A8, ZNF204P, SLC25A23, CYB5R2, CASP6, FABP6, NKG7, KRT32, POU5F1P3, LIM2, SLC22A6, NUP43, GOLGA8H, IFNW1, NPIPB3, PIAS1, PATJ, DAPP1,
RPL23A, SLC48A1, KPNA2, TEX264, HFE, YTHDC2, PLCL2, NCKIPSD, SYNGR1, PGM5, LRRC19, THOP1, BTBD8, SUOX, PPP2R2B, BNC2, ESR2, SLC12A1, MYO1F, IDO1, ACACB, AMACR, SAMD14, POU5F1B, KPLCE,
RNF43, ACTL7A, UBQLN4, TSPAN12, HAUS2, ADIRF, FCHO1, PRPH2, VPS33A, ETV7, PCDHGB5, DEFA5, CLIC2, RNF125, PKDREJ, POF1B, LSAMP, SEMA6D, SERPINB7, REM1, ADRB2, PCCA, SYCP1, USP33, CLOCK,
BAZ2B, GGTLC1, GJC2, AASS, ISOC1, AQP2, RHOT1, PPP1R17, ADAM30, AP2M1, TMA7, CRHR1, RNF185, KIF15, DPPA4, PRR11, FERMT1, POP4, RPS24, VPS35, SOX2, VSNL1, TSKS, KDM5D, UTY,
SMC2, PIN4, H2BC13, CHST5, UQCRB, PRKACG, LRRC36

Decreased expression (188):
DDIT4, STK24, SERTAD3, HTRA2, USP20, SERTAD2, CCDC92, MSX1, HDAC4, BHLHE40, EMP1, AKR1B10, LEF1, SMAD7, UGP2, KAT8, PEX5, TRAK1, DNASE1L1, NOTCH3, FN1, SLC29A2, WAC, SPATS2L, FYN,
EFNB3, TBX2, DLX6, MUC5B, ID1, TXNRD1, SHMT2, GATAD2A, KCNG1, NAB2, COPS8, POLR3D, SLC9D1, GOLIM4, IER5, FNDC3A, NFATC1, PALLD, SLN, ABAT, PDIA5, ID3, WDR1, AKR1C2, SLC25A15,
SOX9, PPP2CB, PLPP3, GPR35, ARHGEF2, MCL1, DUSP5, FTSJ1, DEXI, DUSP2, CCR7, IL3, NFKBIE, SLPI, FZD7, ABTB2, TRPV2, KLF9, SERPINB5, IQCK, TMBIM1, CDA, CEBPB, NFE2L1, TRAF3,
STK16, YIF1A, SEC24B, PICALM, SERPINH1, CHST2, XBP1, KLF2, BTG1, PJA1, SYNE3, MAD1L1, KALRN, IFT140, IL17A, TFG, TIMP3, PSCA, PDIA4, ULBP1, AKR1C1, ACVR1, NR0B2, KRT75, COL6A3,
SELL, MEN1, OXSR1, ARHGAP12, GLRX, PLA2G10, AARS1, LRRC32, APOA2, MED17, MAVS, CDK5R1, PLK3, MUC5AC, CTNS, INPP1, ABHD2, POSTN, PER1, NPM3, RPL36AL, TTLL1, PCK2, TMEM43, AHR,
STC2, PRSS1, SEC23IP, TTN, SSUH2, KAZALD1, PLOD1, NFKBIA, RAB7A, TMEM131L, ASAP2, MCOLN3, JAG1, GOT1, MAP1A, B4GALT1, CD59, TCF7L1, KLHL41, GFPT1, F5, CHORDC1, PMP22, HSPA5, GEM,
PEA15, PPIB, UBL3, RAB28, ZNF783, MARCKS, SMURF1, RRN3, PDGFA, RBM7, SYNPO2L, PRR14, VEGFA, PRNP, MARCHF6, ATP2B1, ARMCX3, COL5A1, FSTL4, TRIB3, KRT16, NAV2, DNAJC10, PLXNA2, SH3TC1,
IL21, WDR19, IL24, TENM4, PPP1R15A, ENO2, ENC1, SCCPDH, PHC2, ATP2A2, GRB10, HEY1, MYH10
